# Tsc22d4 (DataSet_11_170)

Organism: Mus musculus
Source: KnockTF
Method: differential expression after knockdown or knockout of a transcription factor or cofactor; direction is not given

Most changed genes, in the source's order (200):
Oas1g Oas3 Ifit1 Usp18 Slfn4 Slfn1 Irf7 Dhx58 Trim30d Ms4a4c Ifit2 Zbp1 Mx2 H2-T24 Ifi44 Rtp4 Cmpk2 Oasl1 Oas1b Trim30a Phf11b Gm5431 Oas2 Gpx5 Phf11d
Oasl2 Herc6 Ddx60 Lcn8 Stat2 Ifih1 Siglec1 Fcgr1 Rsad2 Defb20 Ifi204 Svs5 Tor3a Eif2ak2 Fcgr4 Slfn8 Helz2 Xaf1 Rigi Ly6g5b Ms4a6b Lcn9 Ifi27l2a Gys2 Parp14
Slfn9 Cd72 H2-Q7 Parp12 S100a8 Irgm1 Adar Dck Znfx1 Samd9l Ifi203 Apol9a Mitd1 Apol9b Saa3 Oas1a Epsti1 Trim34a Lgals9 Pml Plac8 Cxcl10 F830016B08Rik Sp100 Ifi47
Defb25 Ifi35 Olr1 C6 Slamf9 Cd209a Ncan Agrn Elovl6 H2-T23 Lypd8 Apod Daxx Ces1d Iigp1c Lcn2 Nmi Uba7 Tlr9 Zc3hav1 Sass6 Orm2 Slc16a12 Parp10 Sema4d
Themis2 Slfn2 Lgals3bp Adam7 Hmgcs2 Ogfr Crisp1 Chrdl1 Irf9 Mov10 Bst2 Slfn3 Pdk4 Ly6c2 Parp9 Alas2 Stat1 Fmo13 Sfrp5 Psmb8 Tuba1a Cxcl13 Chst1 Coro2a Gm14326
Prnd Plscr2 Serpina3m Scimp Irgm2 Gbp3 Serpine1 Milr1 Ccl3 Bmp3 Ube2l6 Trim14 Mndal Igfbp3 Col6a5 Dtx3l Slfn5 Tnk2 Nnat Gm12185 Dbp Cox8b Ptchd1 Fbxw17 Sntn
Thbs1 Cth Zcchc2 Tlr3 Trim12a Fap Nlrc5 Parp11 Card11 Trim21 Gfra2 Cited2 H2-T22 Mmp13 C2cd2 Defb47 Phf11a Tor1aip1 Krt222 Rnf114 Thbs2 Pmepa1 Dnajc6 Peg3 Acaca
Slc36a2 Tdrd7 Gprin3 Trim12c Cyp4b1 Acvr1b Egfl6 Nid2 Ly6e Mogat2 Anxa8 Ms4a6c Tmem212 Mlkl Ifitm3 C7 Rab30 Cers4 Inmt Mstn Rrp7a Dhcr7 Il20rb Cfd Plagl1
